# AKT1 knockdown 96h HA1E

Organism: Homo sapiens
Source: Enrichr library L1000 Kinase and GPCR Perturbations
Set type: genes differentially expressed after knockdown, knockout, mutation or overexpression of the named gene
Resource: https://clue.io/

Up-regulated or higher (300):
PIK3R5 RSPH6A GRIN2C LILRP2 OR7C1 JRKL DCAKD MYO5A THAP4 LRIT1 DKFZP434A062 SMAD9 KCNA4 UNC93A APOE BBS9 CHRNA4 UNC5B TRBC2 TBX6 EXOC7 ZBTB7C SLC6A11 CDX4 SLC15A1
ADARB2 SLCO1A2 TTC23 IGH GSTM2 TEX28 DLX6 IL3RA GUCY2D CHRNB2 CADM4 CFAP46 PCDHA2 ZNF324B CA5A NOX3 FBXO38 MMP17 SLC49A3 MAPK4 STK38 RBMS2 TBL1Y WNT8B DUSP26
PDE7B NBR2 FSTL4 NKX2-5 SPP1 MAST2 FN3K GPER1 SLC26A1 KCNK13 PRLH DRD4 CDH15 SEC14L4 ATF7 TBX10 ACAP2 RYR3 PCDHA5 IL1A AFDN CHD9 CACNG5 KIF2A EFNB3
QSER1 TBC1D29P PLEKHH3 H6PD AMBRA1 MINK1 MCF2 EEF2KMT SLC12A4 SESN1 GJB3 MAPK8IP3 RGR PURG PTCH2 C22orf46P DNM2 DOK3 NEU2 KCNH4 EIF4A2 MGAT3 WDTC1 CCT8L2 SPATA31C2
ST3GAL2 HYDIN CEACAM3 KIR2DS1 GJC2 PSKH1 CABP2 ATP1B4 TNXB REEP2 SCIN SGCD THRA DAGLA GPR31 RAX HTR5A SLC66A3 NCDN OR3A2 OR2B6 CACNA1G KCNC3 FLJ13224 PTPRS
DRD3 CDC27 SMAD6 PAX3 AGAP2 INSR KIR2DL4 HLA-DOA KIR3DX1 TRAPPC9 PLEKHA8P1 DOC2B CCL7 CPNE7 NPPA PPP2CB PHAF1 KIF25 HMGN5 TRO DBT HR44 GPR68 ZNF771 MMP26
TRIM48 ZBTB7B TP53BP1 CCL24 L3MBTL1 OASL OR2H2 MEGF8 SCRN3 RBBP9 EXTL1 FBXW10B PLCH2 FOXP3 ZNF358 DDR1-DT IL17A POU3F3 MAPK14 BBS10 LRRN2 OR10J1 PCDHGA1 BCO1 FAM120C
RPL3L HEYL UROD CYP2W1 RPS28 IGLV6-57 EFCAB6 AKAP5 DCLK2 CMKLR1 HAP1 NENF YES1 MTTP DIO3 SIRT2 CHRNE SEMA6B CCDC40 SSX5 KNL1 TUB ROM1 SYF2 ACE
OSGIN1 H4C7 ALDOC OSM FAM182B SPTBN4 PPFIA2 CRYGC LOC79999 HES2 DBF4B TNR CYP2A7P1 GPR135 ZNRF4 ANO3 ZNF205-AS1 CTDSPL STK4 MTCH1 HDLBP STK25 B4GALNT1 HOXD9 SDK2
MAP2K7 CNGB3 KCTD20 DNAAF1 MAU2 ELL ELSPBP1 RLBP1 APOH CRLF2 ADGRG3 BMP8A SNAP23 VIPR2 CACNA1I LENEP DRD2 TUT4 MGC2752 SCNN1G TRPC7 ELP6 TMEM94 COQ8B BAZ2B
POLH PSD C22orf31 MFAP1 HNF4A CNKSR1 GLP1R KCND3 LOC100130741 APPBP2 ADGRD2 APC2 BTN2A2 NRXN2 MOB1A RXFP3 HGC6.3 PCDHA10 NR5A1 ZNF135 CYB561 MR1 S1PR2 ERAP2 NOS1
PRKAB2 ARL4D RAI1 FBXW7 EDA2R HS6ST1 NEUROG3 GPR35 YME1L1 BCAN HCRT NMT1 C5AR2 IST1 KCNIP1 OPRD1 CSTA RHEB EFNA5 PDZRN4 CAPN10 MDM2 BCL2L10 FABP1 HRK

Down-regulated or lower (300):
H3C3 PATZ1 TRIP4 EMSY MTMR3 TPSD1 GLRX3 ALLC RPL17 GNAS PHLPP2 ONECUT1 TRMT61A SETD4 CASP8AP2 TOMM70 DNPEP GLB1 RET GCDH UBASH3A UPF1 MCRS1 H3C12 PWP1
NRF1 RIT2 BORA RPH3A RREB1 E2F1 OR1A1 GFER MS4A5 TXNRD2 LIPE NAPG NLRP1 CLEC4M KDSR RAB11FIP3 CACYBP ZCWPW1 FMO6P CDCA8 PCGF1 SLC27A2 NACA EXOC6B MYNN
PLK4 MKS1 HSD17B3 NOL6 DDAH1 PLA2G2D ERCC6L DPP3 TDRD1 CCN1 FEN1 RBFA BAG5 RAD51 RRH SEMA6D CALM2 MTMR8 ATG4A RPS14 BRD1 RABIF SLC66A2 TAFAZZIN YY2
SNX4 RPL30 CELSR3 ATP6V1G2 NUP88 TADA3 CRYGB CCNK UCP3 ZBTB1 ZNF484 ARK2N COPE FGF23 HJURP MED8 IL5RA ZNF117 NHEJ1 CCN2 LCP2 FKBP4 MCM10 ABCD2 ACADS
EIF5A2 MCMBP RERE NCAPH SLC25A44 LRIG1 AGR2 CRIP1 MCM4 SENP3 PPM1G NPRL3 IL11 CRHR2 TMEM151B HESX1 DNAJC22 RPS6 CINP CDKN2A-AS1 PHF2 VDAC3 CRYBA2 SETD2 TPRKB
AGTR2 TSR3 ZFYVE21 AUNIP TIMM23 PPRC1 RNASEH2B KCNB2 PRSS53 CHAF1A LPL LMO1 ATP6V0A2 TAF4 GPR52 TXNDC9 MAS1 KIAA1654 CHRD ERBB3 H2BC13 ZNF764 BTBD7 MAL PIGL
TMEM222 NOS2 SUPT20H DHCR7 ASIC4 BUB1 NOL12 GRM1 CEP135 SLC67A2 ABHD11 SCCPDH TOP3A TRPM3 COX10 AZGP1P1 PARN TRIM3 NUFIP1 SOCS6 HCFC1 SNX7 TTLL5 DDX28 HIRIP3
ANAPC1 LTF BNIP1 HMGB1 PRSS1 GUCA1B OGFOD2 TIMM50 SELL PAX5 CEP41 ING2 AKT1 OR12D3 HAUS3 WDR4 CLSPN CAMKK2 AFF2 ONECUT2 SPHK2 NUCB2 CYP1A2 HGFAC BIN3-IT1
NTSR1 FKRP SLC25A22 KRT35 TRAIP NUBP1 CEP170B CZIB ZNF24 MEOX2 CAMSAP1 ANAPC13 SERPINA3 DRG2 MRTFA ANP32CP KDM8 ZNF639 SCN5A RPS4X BMP10 RNF31 TRAF3IP3 USP5 CHAT
CACNA1B ING1 RGP1 FGF3 DCAF1 YIPF1 DHRS12 KLF12 GINS2 RFC2 DGCR11 N4BP2L2-IT2 PSMD2 GPR45 ARMC8 DRG1 RPLP0 CNNM3 KSR1 CLDN9 RFWD3 KIF22 USP39 ADGRV1 NRG1
NEK2 MKRN3 STUB1 CHML LYZL6 PTTG1 TPM1 GUCY1B2 INF2 INS TPI1 FLJ20712 PACS2 SHMT1 UBE2I SPATA1 THTPA VPS4A FGF16 RPE POU6F1 UMPS MPL HTR1D FOXL2
SIVA1 NUP37 SPTLC2 TSKS DDX51 PPIA OR7E24 ELAC1 VRK3 RANBP1 SFT2D2 STAB2 NOP14-AS1 TRPM8 FANCA EXOSC2 NDUFA9 LHX5 PHF7 RMND5B CSTF1 TUG1 NCLN EYA3 RPL9
